Cell-Type Restricted Hnrnpm Regulating GSE57243 1
Homo sapiens, Enrichr library RNAseq Automatic GEO Signatures Human

Study: GSE57243
Set type: genes differentially expressed between conditions of a GEO RNA-seq study

Up-regulated or higher (250):
PGK1, DAG1, MT-ND4L, GPRC5A, GALNT2, HACD2, GOLGA4, TACSTD2, SEC14L1, SAA1, FST, LIMA1, CELF1, DNAJB4, SDC4, SYNGR2, MT-CO3, CNN2, ZNFX1, NPEPPS, EEIG2, HSPA5, MORF4L1, MT-CYB, SLC16A3,
LRP12, TFRC, CPE, REEP3, TOMM70, BIRC2, DDX21, PPME1, ANKRD1, B4GALT5, MMP2, ETF1, COL4A2, LEPROT, EPAS1, PLEKHA7, CALR, CUL4B, ATP6V1A, GNS, DYNLRB1, HMGCS1, PLOD2, MBNL2, ATP1B1,
COL8A1, IREB2, PPL, ARHGAP5, TNFRSF21, NXN, EHD1, NUAK1, ATP8B1, MYO18A, TIMP3, TIMP2, P4HB, MT-ND4, P3H2, ITGB1, B2M, ITGA3, ADAM9, MT-CO2, IL7R, SLC5A3, DST, MAMDC2, MSMO1,
MT-ND2, HSD17B10, ICAM1, PLXND1, WWC2, FLG, AHNAK, KLHDC3, UGCG, S100A4, ATP6V1G1, SLC7A11, ITGAV, PALLD, BMP4, AKR1B1, SCHIP1, GRINA, FTH1, FBN1, CAMK2D, RTN4, S100A10, NECTIN2, IFIT2,
KRT8, COL5A1, EIF4G1, UACA, PPP1CC, ENC1, TUBB2A, CAV1, PIP5K1A, DDAH1, RHOBTB3, SNX6, OLFML2A, ATP6AP1, CTNNAL1, SLC38A2, TMEM14B, CDK6, MT-CO1, BCL9L, SRPRA, AJUBA, DGKD, NABP1, KRT80,
PTPN1, RBM12, PLK2, SAR1A, SEMA3C, ARL6IP5, GRAMD2B, FNDC3A, OGFRL1, STX3, TLR4, LAMP2, COL1A1, PDGFC, VSIR, CTSD, FRMD6, PABPC1, GLS, RAPGEF1, RAB11FIP1, COXFA4L3, NFAT5, CSF1, EZR,
RNF145, MTRNR2L8, THBS1, CERCAM, EREG, SPARC, PPP2R1B, LOXL2, MT-ND5, SPTAN1, CYP1B1, OSMR, FNDC3B, PSAP, FLNB, ID3, UBC, FKBP1A, CYB5R3, EDIL3, KRT18, FAT1, ABL2, MTRNR2L1, ABCA1,
LDLR, SORT1, CSTF3, EPS8L2, MT-ATP6, ADAM17, EHD2, LAYN, TGFB2, PLAC8, HEXA, SERPINH1, RRAS2, HSPA4, ZFAND5, HIF1A, DKK1, MAP2K3, CITED2, TXNRD1, KRT7, NEU1, RIOK3, MT-ND1, PAPSS2,
PRSS23, ARCN1, CDV3, NKIRAS2, COL1A2, IGF2R, APLP2, PGRMC2, ELL2, CRIM1, MAP1B, YOD1, TMED4, MBOAT7, IFIT1, IL6ST, CEMIP2, ENAH, CPA4, FN1, NDST1, SERPINE1, F3, PMP22, TENM3,
MT-ND6, SLC2A3, IFIT3, ARHGAP23, SMURF2, CAV2, DCBLD2, MT-ATP8, OPTN, CCN1, COLGALT1, CSDE1, ARF4, DDX5, TMED5, MTRNR2L12, SEC22B, HEG1, CEMIP, NOTCH2, ANXA5, SLC1A3, HAPSTR1, HIP1R, CLTC

Down-regulated or lower (250):
AATF ACTG1 ACTN1 ADGRG1 AGO2 AKAP12 AMOTL1 ANKFY1 ANKRD13A ANP32B ANP32E ANXA6 AP2A2 APPL1 ARAP1 ARF6 ARHGDIB ARHGEF2 ARPIN ASAP1 ASB1 ASF1B ASNS ATF4 ATP1A1
BAG3 BASP1 BICD2 BSG CALM1 CAPG CASP3 CAT CCDC9B CCND1 CD68 CD74 CD82 CDC123 CDCA7 CDCA7L CENPB CEP170 CEP250 CFL1 COL13A1 COL6A2 COL6A3 CSF3 DAB2IP
DDIT4 DHFR DNAJC5 DNMBP DNMT1 DUSP4 DUSP6 DYNC2I2 ECE1 EEF1D EI24 EIF4G3 EMP1 ENO1 ESYT2 ETV5 FADS1 FANCI FKBP10 FLNA FMNL1 FMNL3 FMR1 FOSL1 FUS
G0S2 G3BP1 GALNT10 GAPDH GINS4 GNAS GOLM1 GPX1 GSTP1 H1-0 H2AX H2AZ1 H2AZ2 HADH HIPK2 HMGA1 HMGB1 HMGB3 HMGN1 HMGN2 HNRNPA1 HNRNPA2B1 HNRNPM HNRNPUL1 HPCAL1
HSP90AA1 HSPA8 IGFBP4 IL11 ILK INSIG1 IPO9 IRAK1 ITGA2 ITGA6 JUN KIFC3 KRT81 LAMB3 LAMC2 LAMTOR5 LAPTM5 LARS1 LBR LGALS1 LIG1 LMNB1 LMNB2 MANBAL MAPKAPK2
MBP MCM3 MCM4 MCM6 MCM7 MKI67 MLEC MLLT1 MLPH MMGT1 MMP1 MMP14 MT1E MT1X MT2A MTCL2 MTHFD1 MYBL2 MYO10 NAV2 NCAPD2 NCAPD3 NET1 NHERF1 NIBAN1
NME2 NOLC1 NPAS2 NRP1 NSD2 NT5E NUCKS1 NUDCD3 OAF OAZ1 PARP1 PARP4 PCNA PDCD6IP PEBP1 PFN1 PGD PHGDH PLAU PMEPA1 POLE PPP5C PRC1 PRKDC PSAT1
PTK7 PTMA PTMS PTPN11 RAB29 RASA3 RBFOX2 RNF20 RPL10 RPL12 RPL13A RPL18A RPL19 RPL3 RPLP0 RPLP1 RPS2 RPSA RRM1 RRM2 SAE1 SARS1 SCN5A SDC1 SEC61A1
SEPTIN11 SETD7 SH2B3 SH3PXD2A SHISA2 SHMT2 SIPA1L3 SLC1A5 SLC20A1 SLC25A37 SLC43A3 SLC6A6 SLC7A5 SLCO4A1 SMC1A SRGN SRP9 SRSF4 SSRP1 STMN1 TARS1 TBC1D16 TBCD TCF19 TEAD3
TFDP1 TGFBR2 TGM2 TK1 TLE5 TM9SF4 TMEM184B TMPO TMSB4X TOR4A TP53 TPM4 TPT1 TRIM25 TUBA1B TUBB TUBB4B TYMS UBTF UHRF1 UNG VEGFA VIPR1 ZFP36L1 ZNF664
